hydroxyzine-5006
Homo sapiens, Harmonizome dataset CMAP Signatures of Differentially Expressed Genes for Small Molecules

Set type: small molecule perturbation
Association: gene-small molecule associations by differential expression of gene following small molecule perturbation
Measurement: gene expression by microarray

Increased expression (99):
ABCA7, ABHD17B, ACADS, ACP3, ARHGEF1, ARHGEF17, ARHGEF6, ARVCF, ATP8B2, C1QTNF1, CAMK1, CARD14, CDC14B, CEACAM5, CFAP69, CIC, CLTA, COA1, CPB1, CREBZF, CRKL, CTSF, CXCR4, CYLC1, DEFB4A,
DMPK, DPF1, DYNC1LI2, EIF2S2, EPHB2, ERCC2, FCGBP, FSCN1, FUS, GABRA2, GJA4, GPR3, GPRC5D, HCAR3, HIPK2, HNF1A, HOMER3, HYMAI, IL1B, INHBA, INHBE, INKA2, ISG20, KANSL3, KIDINS220,
KMO, LAIR1, LENEP, LIF, LOC100127972, LSS, MAGOH2P, MAPK8, MCTP1, MRTFA, MTCP1, MYL4, NDST1, NEDD9, NIPAL2, PAX8, PHTF2, PIP5K1A, PKD1L1-AS1, PLLP, POU5F1B, PRKAR1B, PTPN21, PURG, RAD23B,
RGS14, RIMS3, RNF39, SCAPER, SIDT2, SKP2, SLC17A7, SLC1A7, SLC22A14, SLC67A1-AS, SP1, STAB2, TAB1, TBL2, TNFRSF25, TOP3B, TSNAXIP1, TTLL3, TUBA3C, WAPL, WSCD1, XIAP, XRCC6, ZFP36L2

Decreased expression (98):
- KLC2 (kinesin light chain 2)
- CD302 (CD302 molecule)
- NABP2 (nucleic acid binding protein 2)
- VGF (VGF nerve growth factor inducible)
- EHHADH (enoyl-CoA hydratase and 3-hydroxyacyl CoA dehydrogenase)
- RAD54L (RAD54 like)
- KANSL1L (KAT8 regulatory NSL complex subunit 1 like)
- GFOD1 (Gfo/Idh/MocA-like oxidoreductase domain containing 1)
- TTBK2 (tau tubulin kinase 2)
- ALG12 (ALG12 alpha-1,6-mannosyltransferase)
- IFT54 (intraflagellar transport 54)
- ZNF219 (zinc finger protein 219)
- EFNA3 (ephrin A3)
- CCDC85C (coiled-coil domain containing 85C)
- PTGES (prostaglandin E synthase)
- PEX26 (peroxisomal biogenesis factor 26)
- LAMB3 (laminin subunit beta 3)
- THNSL1 (threonine synthase like 1)
- ULBP2 (UL16 binding protein 2)
- ZNF211 (zinc finger protein 211)
- ARID3B (AT-rich interaction domain 3B)
- CCDC68 (coiled-coil domain containing 68)
- NPY1R (neuropeptide Y receptor Y1)
- ADPRM (ADP-ribose/CDP-alcohol diphosphatase, manganese dependent)
- SRPX (sushi repeat containing protein X-linked)
- NECAP2 (NECAP endocytosis associated 2)
- KDM5C (lysine demethylase 5C)
- CARD8 (caspase recruitment domain family member 8)
- KATNIP (katanin interacting protein)
- ZSCAN26 (zinc finger and SCAN domain containing 26)
- RPGRIP1L (RPGRIP1 like)
- LRRC61 (leucine rich repeat containing 61)
- SLC68A1 (solute carrier family 68 member 1)
- ZNF639 (zinc finger protein 639)
- NALF1 (NALCN channel auxiliary factor 1)
- CDADC1 (cytidine and dCMP deaminase domain containing 1)
- MPP3 (MAGUK p55 scaffold protein 3)
- TP53BP1 (tumor protein p53 binding protein 1)
- DNAJC24 (DnaJ heat shock protein family (Hsp40) member C24)
- SIX1 (SIX homeobox 1)
- S100A9 (S100 calcium binding protein A9)
- CARMIL1 (capping protein regulator and myosin 1 linker 1)
- DDX31 (DEAD-box helicase 31)
- MINDY3 (MINDY lysine 48 deubiquitinase 3)
- FBXL15 (F-box and leucine rich repeat protein 15)
- GLI3 (GLI family zinc finger 3)
- MC1R (melanocortin 1 receptor)
- NUDT18 (nudix hydrolase 18)
- NME5 (NME/NM23 family member 5)
- L2HGDH (L-2-hydroxyglutarate dehydrogenase)
- PIGN (phosphatidylinositol glycan anchor biosynthesis class N)
- TRAPPC2 (trafficking protein particle complex subunit 2)
- GUCY1B2 (guanylate cyclase 1 soluble subunit beta 2 (pseudogene))
- MMP15 (matrix metallopeptidase 15)
- TRIM21 (tripartite motif containing 21)
- NDE1 (nudE neurodevelopment protein 1)
- UBE2O (ubiquitin conjugating enzyme E2 O)
- SNIP1 (Smad nuclear interacting protein 1)
- TAF15 (TATA-box binding protein associated factor 15)
- CNNM1 (cyclin and CBS domain divalent metal cation transport mediator 1)
- RFTN1 (raftlin, lipid raft linker 1)
- GLB1L2 (galactosidase beta 1 like 2)
- NECAB3 (N-terminal EF-hand calcium binding protein 3)
- ISG15 (ISG15 ubiquitin like modifier)
- SLC10A3 (solute carrier family 10 member 3)
- PRODH (proline dehydrogenase 1)
- SEMA4D (semaphorin 4D)
- ELMO3 (engulfment and cell motility 3)
- KREMEN2 (kringle containing transmembrane protein 2)
- METTL2B (methyltransferase 2B, tRNA N3-cytidine)
- ADAP1 (ArfGAP with dual PH domains 1)
- DGCR11 (DiGeorge syndrome critical region gene 11)
- ASTE1 (asteroid structure-specific endonuclease 1)
- ZNF350 (zinc finger protein 350)
- ZNF35 (zinc finger protein 35)
- DNAL4 (dynein axonemal light chain 4)
- PER3 (period circadian regulator 3)
- GNB1L (G protein subunit beta 1 like)
- IFI27 (interferon alpha inducible protein 27)
- PDK1 (pyruvate dehydrogenase kinase 1)
- SH2D4A (SH2 domain containing 4A)
- LHX6 (LIM homeobox 6)
- ASPHD1 (aspartate beta-hydroxylase domain containing 1)
- WDR25 (WD repeat domain 25)
- POMT2 (protein O-mannosyltransferase 2)
- USP27X (ubiquitin specific peptidase 27 X-linked)
- PRRG4 (proline rich and Gla domain 4)
- ITPKB (inositol-trisphosphate 3-kinase B)
- CHST8 (carbohydrate sulfotransferase 8)
- RNF122 (ring finger protein 122)
- ACSL4 (acyl-CoA synthetase long chain family member 4)
- CRELD1 (CRELD disulfide isomerase 1)
- ERCC4 (ERCC excision repair 4, endonuclease catalytic subunit)
- INO80D (INO80 complex subunit D)
- GLS2 (glutaminase 2)
- CPTP (ceramide-1-phosphate transfer protein)
- FANCE (FA complementation group E)
- NR1H3 (nuclear receptor subfamily 1 group H member 3)
